Gene set: Rpe1 Exposure Nutlin-3 Tpo12 GSE86104 1
Species: Homo sapiens
Database: Enrichr library RNAseq Automatic GEO Signatures Human
Study: GSE86104
Set type: genes differentially expressed between conditions of a GEO RNA-seq study

Up-regulated or higher (250):
ABCA2 ABHD4 ACTA2 ACTN1 ADAM23 ADAMTS12 ADAMTS14 AEN AGRN ALDH1B1 AMOTL2 ANKRD1 ANXA4 AP1G2 ARHGAP22 ARSA ASCC3 ATOSB ATP6V0A1 ATP8B1 BAX BCL2L1 BDNF BHLHE40 BLOC1S2
BTG2 C1orf198 CALD1 CAPN2 CCDC80 CCND1 CCNG1 CD151 CDC42EP3 CDH10 CDH13 CDKN1A CEMIP CERCAM CH507-42P11.8 CHPF CHPF2 CITED2 CLIP3 CLSTN2 CMBL COL4A1 COL4A2 COL8A1 CPA4
CRIM1 CTSK CYFIP2 DAB2 DDAH1 DGKA DKK3 DLG1 DMPK DNER DPYSL4 DRAM1 DSTN DYSF ECE1 EDA2R EFEMP1 EHD3 ENC1 EPAS1 EPHA2 EPS8L2 FADS3 FAS FBLIM1
FBN1 FBXO22 FBXO32 FDXR FGF2 FHL2 FILIP1L FLNA FN1 FSTL3 FUCA1 GAA GALNT1 GALNT10 GAS6 GLIPR1 GPC1 GPX1 GREM1 GRINA GRN HSPB7 IFITM3 IGFBP3 IGFBP5
IGFBP7 INHBA INPPL1 ISCU ITFG1 ITGA11 ITGA3 ITGA7 KCTD20 KRT18 KRT8 LAMC1 LBH LIMK2 LIMS2 LIPA LMO7 LMOD1 LOXL1 LRATD2 LRP10 LRPAP1 LRRN1 LTBP2 MAGED1
MAGED2 MAN2B2 MAP1A MDM2 MEF2D MEGF6 MEGF8 MICAL2 MIMS2 MMP14 MTRNR2L12 MTRNR2L4 MTRNR2L6 MVP MXRA7 MXRA8 MYH9 MYL9 MYOF NABP1 NADSYN1 NDST1 NEXN NFASC NIPAL3
NOMO2 NREP NT5E OPN3 OSBPL3 OXTR P3H2 PALLD PAM PAPPA PAPSS2 PCDH10 PCDH7 PDE1C PDLIM5 PDLIM7 PGPEP1 PHLDA3 PHPT1 PKP2 PLAU PLBD2 PLCB4 PLCD3 PLD3
PLK3 PLOD2 PLPP4 PLXNB1 PLXNB2 PLXNB3 PRDX5 PRPS1 PRSS23 PSTPIP2 PTP4A1 PTPRM RFTN1 RHOQ RP11-611O2.3 RPS19 RPS27L RRAS RRM2B RTL8C RUSC2 SCN2A SELPLG SEMA3C SERINC2
SERPINE1 SESN1 SESN2 SEZ6L2 SFRP1 SHC1 SHISA4 SLC12A4 SLC20A2 SLC25A23 SLC26A2 SLC39A13 SLIT3 SPARC SPATA18 SPEG STOM SYNC TAGLN TGFB2 TGM2 THBS1 THSD4 TIGAR TLE4
TM7SF3 TMEM256-PLSCR3 TMEM63B TNFRSF10B TNFRSF10D TNS1 TP53I3 TP53INP1 TPM1 TPM2 TPRG1L TRIM22 TRPM4 TTLL3 UGCG VASN VASP WBP1 WNT5B XPR1 YIPF2 YPEL5 ZMAT3 ZNF469 ZYX

Down-regulated or lower (250):
DDX11, ASPM, ARHGAP11A, KIFC1, PARP1, DNAJC9, MCM3, KNTC1, NASP, ORC1, HNRNPF, RBBP7, TROAP, AURKA, TUBB4B, GPSM2, HNRNPA1, ZWINT, RNASEH2A, BIRC5, BUB1B, BRCA2, NCAPG, CCNB1, HMGN2,
CDKN3, NDC80, RAD54L, XRCC2, CDC20, CHAF1A, SPC24, KIF18B, INCENP, ASF1B, CDC25B, SSRP1, RIF1, SUPT16H, RBMX, DEPDC1, CKAP2L, BUB1, DBF4, TOP2A, CENPA, HNRNPR, MCM8, TMPO, DTL,
USP1, EIF1AX, KIF4A, TIMELESS, PBK, PSIP1, WDR62, CENPI, NUP107, IQGAP3, TUBA1B, MCM10, TOPBP1, TCOF1, SPAG5, PRKDC, KIF18A, CHAF1B, ARL6IP1, STIL, GINS4, TPX2, CCNF, MYBL2, KIF23,
TACC3, HMGB1, CIT, FBXO5, DNMT1, CENPU, FOXM1, SMC4, DONSON, CLSPN, CDCA8, PLK1, PKMYT1, EMP2, RAD21, WDHD1, TUBB, HJURP, ANP32E, POLQ, H2AZ2, LMNB2, MSH2, SMC3, ARHGAP11B,
CIP2A, UHRF1, FAM111B, NEK2, PTMA, PRR11, FANCI, PEG10, CDCA2, DTYMK, PRC1, HNRNPH3, CENPF, SGO2, GINS3, FKBP5, NUSAP1, NUF2, C4orf46, SAPCD2, KPNA2, CPAP, BRIP1, CKAP2, GINS2,
SMCHD1, HMMR, CHTF18, RPL12P38, RACGAP1, SCARA3, GINS1, POLA1, KNL1, RRM2, POLE, HELLS, RFWD3, E2F1, MCM5, NSD2, HAT1, EZH2, NCAPD2, TTK, TYMS, FANCA, ZWILCH, DEK, ECT2,
MKI67, SMC1A, MYH10, KIF14, MSH6, LBR, PCLAF, CDC45, PIMREG, PCNT, DNA2, MCM6, HNRNPA2B1, CENPE, NEMP1, NUP155, PLK4, RFC2, HMGB2, TK1, DLGAP5, WDR76, PHGDH, CEP55, HAUS6,
ANLN, RPA1, KIF15, ATAD2, GTSE1, CKS1B, NCAPH2, NUP205, APOBEC3B, ATAD5, RAD51AP1, BRCA1, LIG1, WEE1, CDT1, CDCA5, ARHGAP19, NCAPH, CCNA2, CSE1L, MCM2, CDK1, PTTG1, RRM1, FANCD2,
MCM4, FEN1, KIF2C, STMN1, UBE2C, H2AZ1, ERCC6L, MIS18BP1, KIF20B, NDC1, CBX5, CCNB2, GJC1, AURKB, CDK2, SYNE2, UBE2T, SKA3, BLM, SHCBP1, TCF19, ESPL1, HMGB3, CENPO, KNSTRN,
KIF22, PHF19, DIAPH3, POLA2, PCNA, BAZ1B, DHFR, KIF20A, MCM7, MELK, SMC2, NCAPG2, LMNB1, CEP78, C19orf48P, SACK1D, NCAPD3, MAD2L1, RTKN2, CDC6, GAS2L3, KIF11, DBF4B, NIBAN1, CDCA3
